BRD-K17140735_-666_HT29_6.0_h_11.1_um
Homo sapiens, Harmonizome dataset LINCS L1000 CMAP Signatures of Differentially Expressed Genes for Small Molecules

Set type: small molecule perturbation
Association: gene-small molecule associations by differential expression of gene following small molecule perturbation
Measurement: gene expression by L1000 assay

Increased expression (240):
1060P11.3, AARS1, ACBD3, ACKR3, AKAP13, ANXA1, ANXA3, APOBEC3B, AREG, ARFGAP3, ARMCX3, ASNS, ATF3, ATF4, B4GALT4, BACH1, BAG3, BCL3, BMP2, BTG1, BTG2, CAPN2, CARS1, CCNG2, CCNL1,
CD55, CD9, CDKN1A, CEBPG, CHIC2, COL9A3, CPM, CRISPLD2, CRY1, CSF2, CSGALNACT2, CTH, CXCL1, CXCL2, CXCL3, CXCL8, CYLD, CYTH1, DDIT3, DDIT4, DENND5A, DLGAP4, DMTF1, DNAJB2, DNAJB9,
DRC9, DUSP1, DUSP3, DUSP5, EDEM1, EFNA1, EGFR, EIF1, EIF2AK3, EMP1, EREG, ETS1, EZR, F2RL1, F3, FBN2, FGFBP1, FHL2, FLNB, FN1, FNDC3B, FOLR1, FOSL1, FOSL2, FOXO3,
G0S2, GABARAPL1, GADD45A, GARRE1, GARS1, GFPT1, GLRX, GRB10, H1-0, HBEGF, HBP1, HERPUD1, HIVEP2, HMGCR, HSPA13, HSPA5, HSPA6, HYOU1, ICAM1, IER3, IFI27, IFRD1, IGF2BP3, IL1A, IL6ST,
ILK, INHBA, INSIG1, IRF1, IRF6, IRF7, ISG20, ITCH, ITGA5, ITGB1, ITPKC, JUN, JUNB, JUND, KCNK1, KDM6B, KLF10, KLF4, KLF6, KLF9, KLHL21, KLHL24, KRT14, KRT16, KRT17,
KRT6A, KRT6B, LAMB3, LAMC2, LARP6, LDLR, LIF, LRRFIP2, MAFF, MAP1B, MAP1LC3B, MAP3K8, MAP7D1, MAPK6, MCL1, MED8, MFAP5, MICAL2, MICALL1, MIR22HG, MSX1, MT1F, MT1G, MT1X, MT2A,
NAMPT, NDEL1, NDRG1, NEDD4L, NFIL3, NFKBIA, NFKBIB, NIBAN1, NPC1, NUCB2, NUPR1, OPTN, OSER1, PCK2, PEA15, PER1, PHLDA1, PHLDA2, PLAU, PLAUR, PLPP3, PMAIP1, PNRC1, PPARD, PPP1R15A,
PPP2CB, PRNP, PSEN1, PTN, PTX3, PXDC1, RAB9A, RALA, RB1CC1, RCAN1, RELB, RGS10, RHOB, RHOC, RIOK3, RIPK2, RIT1, RND1, RNF19B, RRAD, RRAGC, S100P, SARS1, SAT1, SCGB2A1,
SDC4, SEC24A, SELE, SERPINB2, SFN, SHMT2, SLC38A2, SLC3A2, SLC7A11, SMURF1, SOD2, SOX9, SPAG9, SPEN, STK17A, STX12, STX1A, TES, TFE3, TICAM1, TJP1, TJP2, TMBIM1, TMEM41B, TNFAIP3,
TNFRSF12A, TNIP1, TOB2, TP53BP2, TRIB3, TSC22D1, TSPAN1, TUFT1, UPP1, VEGFA, VNN1, VPS37B, WIPI1, XBP1, ZC3H12A

Decreased expression (81):
MRPL35, DLGAP5, SLC5A6, PFKM, HMGN3, CCND1, AURKA, NME3, NR2F2, ORC5, UNG, POLR3K, RNF128, RFC3, MYB, HMMR, MAD2L1, NOP16, POP5, OLFM1, DEFA6, EDNRB, TFF3, DEFA5, LIG1,
LSM6, GEMIN6, REG3A, TRMT61B, ATP10B, TIMM8B, PON2, TSEN2, SRSF7, HOXA10, CCNF, TBC1D4, CXADR, NME4, FABP1, CASP6, OLFM4, ATP5ME, FBP1, PPIH, CYB5A, MMP12, PIK3C2B, HPGD, B3GNT1,
DSCC1, TLE1, DACH1, ZNF544, GNG11, HOXA5, S100A8, PPA2, TSPAN12, CXCL12, BCHE, MRPL16, RRP1B, PBX1, NPTX2, TMEM109, TCN1, GRWD1, CCNA2, TYRP1, F12, TRIM14, RRM2, POLG2, KIAA0485,
FEN1, AASDHPPT, ALDH5A1, ITGA4, NME1, CDC25A
